LJP007 MCF7 24H-NVP-BGT226-1.11
Homo sapiens, Enrichr library LINCS L1000 Chem Pert

Set type: genes differentially expressed after treatment with a drug or compound
Resource: https://clue.io/

Up-regulated or higher (188):
ABCA5, ABCC3, AGR2, AKAP8L, ALDH1A3, ALDH3B1, ANKRD10, ANKRD28, AP1G2, APOD, APPBP2, AQP3, AREG, ARHGAP32, ATF3, ATF4, BAG1, BRD2, BTG1, CCN2, CCN5, CCNB1IP1, CCNL1, CD55, CD9,
CDK19, CEACAM5, CEACAM6, CERS6, CFTR, COCH, COMP, CTDSPL, CTSK, CTSL, CXCL8, CYP1B1, DACH1, DARS1, DCN, DDIT3, DDIT4, DDX42, DEPP1, DUSP1, DUSP4, EAPP, EDEM1, EGR1, ERBB2,
ERBB3, FN1, FOS, FOSB, FOXO1, FOXO3, FOXO4, FXYD3, GADD45B, GAS1, GCC2, GDF15, GFUS, GOLGA8A, GPATCH8, GRN, GSN, GTF2IRD1, H2AC6, HBP1, HES1, HNRNPL, HOOK2, IFRD1, INPP4B,
IRS2, ITGA3, ITGA6, ITGB5, ITGBL1, JUNB, KCNN4, KDM3A, KHDRBS1, KLF4, KLF5, KLF6, KRT7, KTN1, L1CAM, LAMA3, LAMB3, LAMC2, LETMD1, LGR5, LOC100506168, LOC399491, LUM, MAFF, MAP7,
MCL1, MFAP5, MGLL, MICAL1, MLPH, MMP12, MMP7, MMP9, MTA1, MUC5B, MVP, MX1, MX2, NBPF10, NEAT1, NFKBIA, NINJ2, NOP2, NPIPA1, NPTX2, OAS1, OFD1, PARP6, PCCA, PERP,
PF4, PIH1D1, PIK3IP1, PILRB, PKD1P1, PLCB4, PNKP, PNMA2, POLD4, POLR1D, PPBP, PPP1R15A, PRKRIP1, PTCH1, RAP1GAP, RND3, RRAGC, RTN2, S100P, SAT1, SEMA3B, SEMA3C, SETD5, SH3YL1, SIK1,
SLC12A2, SLC26A2, SMA4, SMAD3, SNHG32, SOX9, SPATA20, SQSTM1, SRGN, SRRM2, ST3GAL5, ST6GALNAC2, STAT1, STX1A, SYNGR3, TBC1D8, TFAP2B, TGM2, TIMP3, TMC5, TMEM87A, TMPRSS2, TNFAIP2, TNS3, TRIM33,
TRPM4, TSC22D3, TSPAN8, UPF3A, USP9X, VCL, WDR45, WDTC1, WIPI1, WSB1, YPEL5, ZC3H11A, ZFP36

Down-regulated or lower (139):
ADIRF, AGT, APOB, ARL4C, ARPC1A, ARPC5, ASF1A, ATAD2, B3GNT1, BCHE, BZW2, C1orf115, CBR1, CCNA2, CCNE2, CD58, CD93, CDC6, CDCA4, CDK1, CDK2, CHIC2, COL1A2, COMMD8, CPE,
CRYAB, DCK, DHFR, DKK1, DPY19L2P2, DSCC1, DTL, DUT, DYNLT1, ENDOD1, FABP5, FABP7, FEN1, FHL1, FKBP1A, FOLR1, GATM, GINS1, GINS2, GLIPR1, GOT2, GPX3, GRWD1, HEY1, HOPX,
HS3ST1, HSPB8, ID3, IGLL1, IMPA2, ISOC1, ITM2A, JCHAIN, KCNJ16, KLK5, LAPTM4B, LMNB1, LPAR6, MAD2L1, MCAM, MCM10, MCM2, MCM3, MCM6, MGP, MOCS2, MRPL16, MYBL1, NIBAN1, NME4,
NR1H2, NR2F1, NREP, NTRK2, ODC1, PBK, PCLAF, PCNA, PCP4, PDGFC, PDLIM3, PDZK1, PEG10, PFN2, PIK3R1, PLCB1, PLCXD1, POLE2, POLR3K, POP4, PPIF, PPP1R3C, PRDX2, PRPF4, PTN,
PXMP2, RAD51C, RBBP8, RBP1, RFC3, RHOBTB1, RNF128, RRM1, RRM2, SACS, SALL1, SAMSN1, SELENOT, SERPINA1, SERPINA6, SHCBP1, SKP2, SLC16A1, SMC2, SNRNP25, SPARCL1, STMN1, SUB1, TFDP1, TK1,
TMED2, TMPO, TRD, TRDV3, TUBB, TUBG1, TYMS, USP13, USP14, VDAC1, WDR1, WWTR1, YWHAH, ZWINT
